Organism: Homo sapiens
Source: Harmonizome dataset GEO Signatures of Differentially Expressed Genes for Viral Infections
Set type: virus perturbation
Association: gene-virus associations by differential expression of gene following viral infection
Measurement: gene expression by microarray

Increased expression (300):
NANOG, KCNMA1, C20orf96, ZNF148, GLYCTK, SLC2A6, PABPC1L, RPS11, PRSS46P, SLC13A1, RS1, OR6T1, MISFA, ALG2, LRRTM2, FOXP2, WDR46, NFAT5, CHAC2, USP18, MRPL17, MAPKAPK5, TPSG1, MOAP1, IGHA1,
FAM120A2P, SLC2A10, MIPEP, UTRN, PABPC4L, HPSE2, ST8SIA1, ASTL, PAPPA2, OR4A5, DGCR8, MTMR9, RNF135, SLC4A5, TIMM17A, STXBP2, FCSK, CLYBL, CBX5, RBM46, ZBTB48, S100A12, LMBR1L, G6PD, SUN1,
FBXO10, SLC17A4, NHEJ1, SLC35H1, SLCO2B1, TSLIG1, SLC24A1, CPD, LY75, MAN1B1, OXSM, EFCAB11, SEPTIN7P2, MSH5, ECE2, ABCC2, HJV, GPR18, PNPLA5, ECI2, TNRC6C, PPP1R16B, C2orf76, RSPH3, KRT17,
RGPD5, SPEF1, APEH, ST8SIA6, KLHL17, PGM3, AAAS, MAGOH, ZEB1, SCCPDH, PUS10, KLRC1, LIG1, FKSG29, C5, C20orf181, TPGS2, CTSS, KCTD14, MUC19, PHTF2, KDM8, IL13, H2AC14, HOXB9,
CDS2, MAP7D1, SNCAIP, PANX2, B3GALNT2, TACC2, LRG1, SMYD2, BANF1, KHDRBS3, NTNG1, CRYAA, ITIH3, BIRC2, LINC02897, SUCLG2, SMARCA1, TIMP1, ZNF70, RHBDL3, UBAC2, CENPO, TMEM68, ENTPD8, SOCS4,
LGALS8, CCDC18, CCDC144BP, EMD, ROR1, MBD3L1, LOXL4, PRKCH, DLGAP4, DENND2B, TRIM10, HIKESHI, ATP5F1A, RPL23, NDUFB4, AKAP7, HBP1, NFKB2, KLRK1, ROMO1, ANAPC2, LOC646708, TGFB1I1, SLAMF7, SLC26A6,
MMP2, MITF, NOL3, CCDC180, RPS6KB1, SLC18A2, SCAF4, TLCD2, ZNF195, TTC24, HAPLN4, TRMT1, LAMTOR1, CCL23, VRK3, SLC26A1, CFL1, SIRT1, ARPP19, MRPS6, POU2F1, ABCB11, BOD1, RCN2, CGN,
FBXO24, ZCCHC13, COPS7B, IL19, MTNR1B, WDR97, NDUFC1, BBOF1, SHISA3, ISG20, BCLAF3, LYZL1, PSMD13, MARCHF8, WWC3, GNAT1, CBS, OR2M4, TLCD1, YTHDF2, LCMT2, TTYH1, KDM2A, TP53BP2, DCT,
ERMAP, NAP1L4, BAHCC1, KBTBD6, MDM4, MGA, DDX53, REX1BD, CDH3, MRPL42, PSMC3IP, UBE2B, TNFRSF1B, GGT7, CIMIP2C, BCORP1, ATOH1, CLIC4, SREK1, GLRX2, DYNLL2, PSMC4, TDRKH, STK17B, KRT75,
NINJ1, PADI6, PPT2, ACSM5, NODAL, MGC16275, GPR173, NR0B2, NAALADL2, EPB41, KIAA0485, CCDC39, NR2C2AP, SERPINB6, ORMDL3, ATF7, WDR86, CBX1, PLCL2, RYR2, RASAL3, SDHD, NEUROD1, CERKL, DSEL,
TRIQK, SCYL3, NKX6-3, RBM27, CIAO3, CHD9, C3orf70, H4C1, TLNRD1, OR4N5, HTN1, CNGA3, SOX18, LY6K, ZSWIM5, PRG2, EMP3, KATNAL1, CACNB4, CFAP107, OVGP1, MYOZ2, SMAD6, AIPL1, OTUB2,
PRR14, ZSCAN1, TMEM67, RIC8B, ZNF483, TUBB2A, AKAP5, DYNC2I2, TYRP1, FBXO28, PCGF1, PAFAH1B1, CNNM2, PTPMT1, OSBPL1A, CD6, CDK3, SMAD2, MUC16, MYH2, NUP210P1, PLA1A, CDK1, DEFB118, ZBTB38

Decreased expression (300):
SLC9A3-OT1, NAV2, ACTR10, RUNX2, CEP89, APP, SYT2, C16orf82, STK11IP, ARID2, TRUB2, COL5A2, FAM53C, AFF1, TAF1L, SIT1, SUGT1P3, PPP1R3F, RGL3, BLMH, HDIP1, PCID2, ESRP1, CFAP91, TAC3,
ITLN1, MAGIX, CAPG, DDX41, CTSC, CFAP126, FETUB, ITIH1, CNIH3, MEP1B, TUBA3C, LRRC56, CDC26, ZNF280B, AFAP1-AS1, NDRG4, ZFYVE28, F2RL2, SLC44A3, MYO15B, VPS13D, ZDHHC12, ARIH2, GPR108, SEC23IP,
PCGF5, CNTF, TSSK6, THBS1, TRIP13, NAGK, TRIB3, EPPK1, BLTP2, CCDC87, TCF7, CDC42BPB, IMPG2, EPS8L3, IFNA14, ACOX3, SERPINB2, PACS1, RCC2, SNRPD3, PPP2R5D, PRKG1, GCNT1, SMARCA4, ATP6AP1,
SERPINB9, FBXO43, SASH3, ABHD5, DNMT1, CENPP, ZYX, SAP30BP, SARM1, DHX33, TNNT3, CCT8L2, DPYSL2, FAM185A, NT5M, ASTE1, HAO2, CHAMP1, ABCC6, SERPINC1, LDB1, GPR39, EPHA10, KRTAP4-11, FBXO5,
MT1JP, EGR2, DCAF7, MAP3K15, CALD1, ZNHIT3, KCNA2, LOC100507642, ZNF14, BCR, C2CD2L, SDCBP, HIF3A, BLOC1S4, TTF2, NTRK2, TXN, RIC8A, C4orf36, SFI1, RLIM, ACSF3, DDX10, C5AR1, CSHL1,
CDKN2D, DENND10, PROM1, CD8A, ADAMTS15, CNTN5, FYCO1, TMEM250, LMX1A, CAMK2A, UBR3, LUZP1, ITGA1, STK31, FAT1, SLC1A1, SLC6A9, PPP1CC, ZNF268, LTB4R, ASS1, LYSMD1, BCL2L10, DPP7, TMEM229A,
PRPF38A, LRRC4B, CTNS, TNS4, DDN, SLC35B3, ZWILCH, ZC3H7B, GLIPR2, POPDC2, MRPS9, KIF17, SUPT3H, PLSCR1, LIN7A, NGDN, RAB40B, PLXNB2, ITIH4, PADI4, FSHB, CCN3, NFE2L2, RFX4, NMUR1,
SGK2, LRP3, FBXL2, ADD1, DLST, UBL7, ZNF814, RHOT1, ADAMTSL5, FCMR, SLC36A2, SH2D3C, HERC2, MAST4, EMC1, SALL3, NOS1AP, GJB5, TOR3A, ASPN, FCAMR, SNAP25, NDUFAF7, CCDC57, OTULINL,
NUTF2, VWA3B, S100A2, H2AC21, CRAT, DDOST, CDH2, CDK11B, LOXL1, KRR1, ZNF232, TRABD2B, BCDIN3D, TFF2, TSEN2, KRT18, TIMM10, RPS13, NICOL1, KIF27, FREM1, TTK, CLPB, IGSF1, LAMB1,
G6PC1, IL2, SUSD3, LYPLA1, MUC4, SELENOM, CABP1, FOXK1, RAB37, SVIP, SPEM1, UNK, ZFP2, MCOLN2, CCDC191, DSTN, PSENEN, BAP1, DCUN1D2, GALNT6, ZNF254, RARRES1, ACLY, TWNK, PLCD1,
SRL, GRAMD1A, GPR162, EPO, PCLO, CPNE2, HPGD, ZNF624, HNRNPAB, CLCN7, VEGFA, PSG4, SYTL3, ZNF714, MS4A1, GORASP1, SLC10A7, SHCBP1L, HYCC2, MEPCE, PHF8, CAP2, CNPPD1, DHX15, IQSEC3,
GPX7, PAPPA, SLC45A2, TLX1, GFRA1, SAMHD1, LOC100130691, SELENOO, TTC16, MAP6D1, GNAQ, C19orf81, SNRPA1, HAS2, RND3, COL21A1, AQP4, ENHO, CABP5, BTAF1, VAMP8, CEP44, UTP20, PRCC, PFN3

Gene list: icSARS CoV_7Hour_23365422_GSE33267
Study: GSE33267
Link: http://www.ncbi.nlm.nih.gov/geo/query/acc.cgi?acc=GSE33267
